Organism: Homo sapiens
Source: Enrichr library LINCS L1000 Chem Pert
Set type: genes differentially expressed after treatment with a drug or compound
Resource: https://clue.io/

Up-regulated or higher (35):
- ADH1B (alcohol dehydrogenase 1B (class I), beta polypeptide)
- ANPEP (alanyl aminopeptidase, membrane)
- ARFGEF1 (ARF guanine nucleotide exchange factor 1)
- C1orf115 (chromosome 1 open reading frame 115)
- CHN1 (chimerin 1)
- CHPT1 (choline phosphotransferase 1)
- CRYAB (crystallin alpha B)
- DDX21 (DExD-box helicase 21)
- DPT (dermatopontin)
- ECM1 (extracellular matrix protein 1)
- FABP5 (fatty acid binding protein 5)
- FGFR4 (fibroblast growth factor receptor 4)
- GPM6B (glycoprotein M6B)
- IFITM1 (interferon induced transmembrane protein 1)
- MAGEA3 (MAGE family member A3)
- MAGEA6 (MAGE family member A6)
- ME2 (malic enzyme 2)
- MYBL1 (MYB proto-oncogene like 1)
- OAT (ornithine aminotransferase)
- ODC1 (ornithine decarboxylase 1)
- PEG10 (paternally expressed 10)
- PROM1 (prominin 1)
- PSPH (phosphoserine phosphatase)
- RARRES1 (retinoic acid receptor responder 1)
- RPS4Y1 (ribosomal protein S4 Y-linked 1)
- RRS1 (regulator of ribosome synthesis 1)
- SDCBP (syndecan binding protein)
- SELENOP (selenoprotein P)
- SKAP2 (src kinase associated phosphoprotein 2)
- SLC16A1 (solute carrier family 16 member 1)
- SQOR (sulfide quinone oxidoreductase)
- SRGN (serglycin)
- TM4SF1 (transmembrane 4 L six family member 1)
- TRAM1 (translocation associated membrane protein 1)
- VDAC1 (voltage dependent anion channel 1)

Down-regulated or lower (32):
- AKR1C3 (aldo-keto reductase family 1 member C3)
- ARHGDIB (Rho GDP dissociation inhibitor beta)
- ASCL1 (achaete-scute family bHLH transcription factor 1)
- CD24 (CD24 molecule)
- CERS6 (ceramide synthase 6)
- CHST15 (carbohydrate sulfotransferase 15)
- COL4A2 (collagen type IV alpha 2 chain)
- CTSD (cathepsin D)
- EXOSC4 (exosome component 4)
- FASTKD5 (FASTK mitochondrial RNA regulator 5)
- FBP1 (fructose-bisphosphatase 1)
- FLRT3 (fibronectin leucine rich transmembrane protein 3)
- GPRC5A (G protein-coupled receptor class C group 5 member A)
- HBB (hemoglobin subunit beta)
- IGFBP3 (insulin like growth factor binding protein 3)
- IL1B (interleukin 1 beta)
- INHBA (inhibin subunit beta A)
- KCNJ15 (potassium inwardly rectifying channel subfamily J member 15)
- LAMB1 (laminin subunit beta 1)
- MLPH (melanophilin)
- MTSS1 (MTSS I-BAR domain containing 1)
- NDRG1 (N-myc downstream regulated 1)
- NUAK1 (NUAK family kinase 1)
- PAN2 (poly(A) specific ribonuclease subunit PAN2)
- RIN2 (Ras and Rab interactor 2)
- S100A2 (S100 calcium binding protein A2)
- SOX11 (SRY-box transcription factor 11)
- SPOCK1 (SPARC (osteonectin), cwcv and kazal like domains proteoglycan 1)
- SULF1 (sulfatase 1)
- TARBP1 (tRNA guanosine 2 -O-methyltransferase TARBP1)
- TBC1D9 (TBC1 domain family member 9)
- TIMP3 (TIMP metallopeptidase inhibitor 3)

Set: LJP009 PC3 24H-SB-203580-10
